Gene list: AA-85-LB25_0.01uM
Species: Homo sapiens
Database: Harmonizome dataset NIBR DRUG-seq U2OS MoA Box Gene Expression Profiles
Description: Dose=0.01uM, Floxuridine, Pyrimidine Antagonists targeting TYMS (Novartis, 5790)
Link: https://pubchem.ncbi.nlm.nih.gov/compound/5790
Set type: drug perturbation
Association: gene-drug perturbation associations by differential expression of gene following drug perturbation
Measurement: gene expression by RNA-seq

Increased expression (35):
RPLP1, FAU, RPL38, S100A2, MT1E, RPL37A, RPS29, RPS27, RPL18, MYL12B, RPL35A, ROMO1, MRPL14, RPLP2, RPS21, NDUFA9, UBC, C19orf33, PSMB6, UQCR11, MLF2, COX6B1, NDUFA11, PTCD1, S100A6,
RPL18A, UQCR10, NDUFC2, RPS10, GSTP1, PSMB3, MRPL52, COX8A, SHISA5, RPS19

Decreased expression (17):
- MYL6 (myosin light chain 6)
- NFKBIA (NFKB inhibitor alpha)
- RPS14 (ribosomal protein S14)
- DHRS2 (dehydrogenase/reductase 2)
- RPL11 (ribosomal protein L11)
- RXYLT1 (ribitol xylosyltransferase 1)
- PPDPF (pancreatic progenitor cell differentiation and proliferation factor)
- CDC20 (cell division cycle 20)
- MAGED1 (MAGE family member D1)
- PKM (pyruvate kinase M1/2)
- RBPJ (recombination signal binding protein for immunoglobulin kappa J region)
- LRRC37B (leucine rich repeat containing 37B)
- MCM3 (minichromosome maintenance complex component 3)
- SPG21 (SPG21 abhydrolase domain containing, maspardin)
- ZNF740 (zinc finger protein 740)
- DHX9 (DExH-box helicase 9)
- CPA4 (carboxypeptidase A4)
